CPC014 PC3 24H-v2264-10.0
Homo sapiens, Enrichr library LINCS L1000 Chem Pert

Set type: genes differentially expressed after treatment with a drug or compound
Resource: https://clue.io/

Up-regulated or higher (19):
- ANKRA2 (ankyrin repeat family A member 2)
- AP2S1 (adaptor related protein complex 2 subunit sigma 1)
- ARID1A (AT-rich interaction domain 1A)
- CACNA2D2 (calcium voltage-gated channel auxiliary subunit alpha2delta 2)
- CCHCR1 (coiled-coil alpha-helical rod protein 1)
- CORO1A (coronin 1A)
- DMWD (DM1 locus, WD repeat containing)
- ERG (ETS transcription factor ERG)
- IDH3B (isocitrate dehydrogenase (NAD(+)) 3 non-catalytic subunit beta)
- LAMP2 (lysosome associated membrane protein 2)
- NBR1 (NBR1 autophagy cargo receptor)
- PDE4DIP (phosphodiesterase 4D interacting protein)
- PHKB (phosphorylase kinase regulatory subunit beta)
- TBC1D1 (TBC1 domain family member 1)
- TBXA2R (thromboxane A2 receptor)
- TGFB2 (transforming growth factor beta 2)
- WNT7A (Wnt family member 7A)
- WSB2 (WD repeat and SOCS box containing 2)
- ZNF512B (zinc finger protein 512B)

Down-regulated or lower (31):
- ACTB (actin beta)
- AKR1C1 (aldo-keto reductase family 1 member C1)
- AMD1 (adenosylmethionine decarboxylase 1)
- ANK2 (ankyrin 2)
- ANO10 (anoctamin 10)
- ATP13A3 (ATPase 13A3)
- ATXN7L1 (ataxin 7 like 1)
- AURKA (aurora kinase A)
- BLK (BLK proto-oncogene, Src family tyrosine kinase)
- BMP15 (bone morphogenetic protein 15)
- CAPNS1 (calpain small subunit 1)
- CASKIN2 (CASK interacting protein 2)
- CASP10 (caspase 10)
- CDKN1A (cyclin dependent kinase inhibitor 1A)
- CES3 (carboxylesterase 3)
- COL8A1 (collagen type VIII alpha 1 chain)
- DHRS2 (dehydrogenase/reductase 2)
- DR1 (down-regulator of transcription 1)
- DUSP3 (dual specificity phosphatase 3)
- FANCI (FA complementation group I)
- IGFBP1 (insulin like growth factor binding protein 1)
- IGFBP2 (insulin like growth factor binding protein 2)
- KLK13 (kallikrein related peptidase 13)
- LSR (lipolysis stimulated lipoprotein receptor)
- MYL9 (myosin light chain 9)
- PAFAH1B3 (platelet activating factor acetylhydrolase 1b catalytic subunit 3)
- PTK2B (protein tyrosine kinase 2 beta)
- RECK (reversion inducing cysteine rich protein with kazal motifs)
- RUVBL1 (RuvB like AAA ATPase 1)
- SIRT5 (sirtuin 5)
- TM9SF3 (transmembrane 9 superfamily member 3)
